Organism: Homo sapiens
Source: Enrichr library LINCS L1000 Chem Pert Consensus Sigs
Set type: genes differentially expressed after treatment with a drug or compound
Resource: https://maayanlab.cloud/sigcom-lincs/#/Download

Up-regulated or higher (248):
IKZF1, MCAM, CP, TOPORS, SSX2IP, GINS1, CSF1R, NUDT15, IRF7, HOXC6, ABHD10, LMNB1, SLC25A46, YEATS4, RABGAP1L, TBC1D31, KLK13, KLK8, KRT19, BLNK, MRPS28, DAAM1, POP5, PRIM1, IFI44L,
SPC25, TYROBP, VAMP5, COL5A2, NEK2, PPP1R3C, IFITM1, GTSE1, PNMA8A, DNM1L, KIF20A, NDUFB2, CHEK2, IFIT1, GINS2, S100P, SCO2, BARD1, AK1, VRK1, GATA6, COPS7A, LPCAT1, CDC25B, CSRP1,
HOXB7, AEBP1, ERCC6L, IFI27, PLA2G2A, TMEM176B, ALDH9A1, FRAT2, FST, PITX2, IFITM3, KIF4A, RHOB, MIS18A, SLC25A11, SCGB1D2, HCLS1, PRUNE2, CRIP2, NEDD9, MTA1, ECD, RGS3, CALB1, COL1A2,
INTS6, REX1BD, SUV39H1, TPX2, CHCHD7, STMN1, SCYL3, ACTN1, HELLS, GAS2L1, TACC3, ARHGDIB, TSEN2, HOXC10, DCAF16, UBE2S, CDC25A, ST6GAL1, RACGAP1, ACOT7, WASL, PIN1, TUBB, FEN1, TUBB4B,
SERPINB9, LRRC17, BPGM, ING3, VWA1, MAN1C1, CDKN3, C1QA, NAT1, HSPA2, DDX39A, VCAM1, AMMECR1, TTC39A, DLD, CST7, MX1, CDC20, SLC14A1, TMEM70, MRPS16, PRC1, PIK3R1, EFHD1, MKKS,
KLHL21, CDCA3, KLK11, LCN2, GRB14, GALNT1, LEFTY1, CKB, UQCR10, SCRG1, KIAA0930, GALNT11, SLC27A3, PBK, NAGA, NDUFA6, FOXM1, FBXO11, FAM107A, CHAC1, MKI67, KLK6, RARRES2, HSPB8, C1QB,
SCGB2A2, RRS1, RBX1, AURKA, MNS1, HNRNPL, GRK3, DEPDC1, ISG15, ATP5ME, HDHD5, PPP2R5E, CTSW, DLGAP5, TTK, CDCA8, POLR3B, SORL1, COG2, RUSC1, SKP2, MAP7, MBOAT7, JCHAIN, ESM1,
NDC80, TNFSF4, IDH2, LIG1, PTTG1, COL18A1, TMX4, IFI6, BIK, CTNND1, TAF15, SPINK4, MBP, PLK2, SLC24A3, HMMR, KRR1, CCNB1, SAMSN1, LAPTM5, TECR, ALOX5AP, FGFR4, STAB1, MYO1D,
RRM2, SHCBP1, LDB2, EFNB2, SMTN, FIS1, MTRR, CNOT4, CCNF, BUB1, MKNK1, SPA17, SHTN1, GPR37, CD200, ENPEP, APBB2, CTSZ, IFITM2, SLC2A4RG, SELE, CDC6, RAPGEF5, YWHAH, MCM5,
NCAPG, RANBP1, CXCL1, BID, PLK1, CANT1, KLK10, EFCAB11, RDH14, MCF2L, KPNA2, TARDBP, NDUFA1, EPHA3, RHOH, MIS18BP1, SERPING1, VAMP1, IMPA2, CCNA2, POLE2, USP18, MTUS1

Down-regulated or lower (246):
ABAT, ABCC1, ABCC3, ABHD4, ACP2, ACVR1, ADAM10, ADH1C, ADH5, ADM, ADO, AHCYL1, AHNAK, AHR, AIM2, AKR1B1, AKR1B10, AKR1C1, AKR1C2, AKR1C3, ALCAM, ALOX15B, ANPEP, ANXA4, ANXA5,
APOD, ARPP19, ASPH, ASXL2, ATF3, ATP1B3, AZGP1, BASP1, BCL2A1, BEX1, BEX3, BTG3, C4BPA, C5AR1, CAST, CCL21, CCNL1, CCPG1, CD36, CD55, CD59, CDC14B, CDC42EP3, CDKN1A, CES1,
CLGN, CORO2A, CST1, CTSE, CTSS, CXADR, CXCL14, CXCL8, CYBRD1, CYP1B1, CYP4F3, DDIT4, DHRS3, DKK4, DLX2, DMBT1, DNAJA3, DNAJC10, DPYD, EDN3, EGR2, EIF1B, EIF3F, ELK3, ELOVL5,
EMP1, ENO2, EPS8, F3, FABP4, FABP5, FBP1, FGF13, FGR, FHL1, FKBP10, FOSB, FZD6, GABRP, GAS1, GBE1, GCH1, GCLC, GLS, GNAI1, GOLT1B, GPC3, GPX2, GREM1, GSDME,
GSTM3, GSTP1, HACD1, HAMP, HBB, HDAC9, HERPUD1, HLA-B, HMOX1, HS2ST1, HSD17B2, HSPA13, ID1, ID3, IFRD2, INPP1, IPO7, ITGBL1, KCNN4, KDM3A, KLF2, KRT5, KRT6B, KYNU, LAMTOR3,
LDOC1, LIMS1, LOX, LRP10, LRP4, MAF, MAFB, MAMLD1, MAOA, MAP3K8, MARCKS, MATN2, MDFIC, ME3, METAP1, METTL9, MKNK2, MME, MMP1, MTHFD2, MYC, NAAA, NAMPT, NAV2, NDNF,
NDRG1, NEBL, NELL2, NOTCH2, NOTCH2NLA, NOTCH3, NOVA1, NQO1, NR3C1, NT5E, NTRK2, NUPR1, OAT, OPTN, OXTR, P4HTM, PAM, PBX1, PCSK1N, PDGFC, PEG3, PELI1, PFKFB3, PGRMC2, PLAT,
PLBD1, PLIN2, PLSCR3, POPDC3, PRDX4, PTGS2, RABGGTB, RASA4, RBP1, RCN1, REC8, RELB, RIPOR2, RNF128, ROBO1, RPS17, RRAS2, RSL24D1, S100A9, SAT1, SCG5, SEC14L1, SEC24D, SELENOF, SEMA3C,
SERPINA1, SERPINE2, SFRP1, SFTPA2, SFTPB, SFTPC, SFTPD, SGCE, SGK1, SH3GLB1, SLC16A1, SLC25A24, SLC39A8, SLC7A1, SLC7A11, SPAG9, SPART, SPINK5, SRRM2, SST, STC2, SV2A, SWAP70, TCIM, TLR4,
TM4SF1, TNFRSF10B, TP53I3, TPBG, TSC22D1, TSC22D3, TSPAN7, TUBB2B, TXN, TXNRD1, UBB, UCHL1, UFM1, VEGFC, VIM, WDR45, WEE1, XPOT, YME1L1, ZFP36, ZFP36L1

Gene set: EMF-sumo1-4
